# 6hr allyl alcohol

Organism: Rattus norvegicus
Source: Enrichr library TG GATES 2020
Set type: genes differentially expressed in rat or human cells and tissues after a compound
Resource: https://toxico.nibiohn.go.jp/english/

Genes (125):
- Abcc4 (ATP binding cassette subfamily C member 4)
- Ablim3 (actin binding LIM protein family, member 3)
- Acot4 (acyl-CoA thioesterase 4)
- Adamts7 (ADAM metallopeptidase with thrombospondin type 1 motif, 7)
- Adh7 (alcohol dehydrogenase 7 (class IV), mu or sigma polypeptide)
- Akr1b15 (aldo-keto reductase family 1 member B15)
- Akr7a3 (aldo-keto reductase family 7 member A3)
- Alas1 (5'-aminolevulinate synthase 1)
- Anks4b (ankyrin repeat and sterile alpha motif domain containing 4B)
- Bcl3 (BCL3, transcription coactivator)
- Bfar (bifunctional apoptosis regulator)
- Bpifb4 (BPI fold containing family B, member 4)
- Ca3 (carbonic anhydrase 3)
- Cbll1 (Cbl proto-oncogene like 1)
- Ccdc77 (coiled-coil domain containing 77)
- Cebpd (CCAAT/enhancer binding protein delta)
- Ces1c (carboxylesterase 1C)
- Cpne8 (copine 8)
- Cryl1 (crystallin, lambda 1)
- Cxcl1 (C-X-C motif chemokine ligand 1)
- Cyfip2 (cytoplasmic FMR1 interacting protein 2)
- Cyp4v3 (cytochrome P450, family 4, subfamily v, polypeptide 3)
- Ddx21 (DExD-box helicase 21)
- Dguok (deoxyguanosine kinase)
- Dmxl1 (Dmx-like 1)
- Dsc2 (desmocollin 2)
- Dusp5 (dual specificity phosphatase 5)
- Dusp6 (dual specificity phosphatase 6)
- Efna1 (ephrin A1)
- Eif1a (eukaryotic translation initiation factor 1A)
- Fam89a (family with sequence similarity 89, member A)
- Fgf21 (fibroblast growth factor 21)
- Flii (FLII, actin remodeling protein)
- Gar1 (GAR1 ribonucleoprotein)
- Gclc (glutamate-cysteine ligase, catalytic subunit)
- Gcnt2 (glucosaminyl (N-acetyl) transferase 2)
- Gfra1 (GDNF family receptor alpha 1)
- Ggact (gamma-glutamylamine cyclotransferase)
- Gpx2 (glutathione peroxidase 2)
- Gstp1 (glutathione S-transferase pi 1)
- Gtf2h1 (general transcription factor IIH subunit 1)
- Hdip1 (HDAC and MIER1 interacting protein 1)
- Hecw2 (HECT, C2 and WW domain containing E3 ubiquitin protein ligase 2)
- Hlcs (holocarboxylase synthetase)
- Hmox1 (heme oxygenase 1)
- Hnrnpu (heterogeneous nuclear ribonucleoprotein U)
- Hsph1 (heat shock protein family H (Hsp110) member 1)
- Hycc2 (hyccin PI4KA lipid kinase complex subunit 2)
- Iars1 (isoleucyl-tRNA synthetase 1)
- Igg-2a (gamma-2a immunoglobulin heavy chain)
- Il1r1 (interleukin 1 receptor type 1)
- Il2rg (interleukin 2 receptor subunit gamma)
- Il7 (interleukin 7)
- Inhba (inhibin subunit beta A)
- Irak3 (interleukin-1 receptor-associated kinase 3)
- Irs2 (insulin receptor substrate 2)
- Junb (JunB proto-oncogene, AP-1 transcription factor subunit)
- Khdrbs3 (KH RNA binding domain containing, signal transduction associated 3)
- Klf11 (KLF transcription factor 11)
- Klf2 (KLF transcription factor 2)
- Klf6 (KLF transcription factor 6)
- LOC100911221 (uncharacterized LOC100911221)
- LOC102557354
- LOC120093628 (uncharacterized LOC120093628)
- Lox (lysyl oxidase)
- Lpp (LIM domain containing preferred translocation partner in lipoma)
- Lurap1l (leucine rich adaptor protein 1-like)
- Maff (MAF bZIP transcription factor F)
- Map7d1 (MAP7 domain containing 1)
- Mcl1 (MCL1 apoptosis regulator, BCL2 family member)
- Mcpt1 (mast cell protease 1)
- Me1 (malic enzyme 1)
- Med7 (mediator complex subunit 7)
- Nampt (nicotinamide phosphoribosyltransferase)
- Ndel1 (nudE neurodevelopment protein 1-like 1)
- Net1 (neuroepithelial cell transforming 1)
- Nfatc4 (nuclear factor of activated T-cells 4)
- Nqo1 (NAD(P)H quinone dehydrogenase 1)
- Nrep (neuronal regeneration related protein)
- Nrg1 (neuregulin 1)
- Nxnl2 (nucleoredoxin-like 2)
- Osbpl7 (oxysterol binding protein-like 7)
- P2rx7 (purinergic receptor P2X 7)
- Pak1ip1 (PAK1 interacting protein 1)
- Pcdh18 (protocadherin 18)
- Pdk4 (pyruvate dehydrogenase kinase 4)
- Pip4p2 (phosphatidylinositol-4,5-bisphosphate 4-phosphatase 2)
- Pmepa1 (prostate transmembrane protein, androgen induced 1)
- Pprc1 (PPARG related coactivator 1)
- R3hdm2 (R3H domain containing 2)
- Rab30 (RAB30, member RAS oncogene family)
- Rapgef4 (Rap guanine nucleotide exchange factor 4)
- Raph1 (Ras association (RalGDS/AF-6) and pleckstrin homology domains 1)
- Rbm5 (RNA binding motif protein 5)
- Riox1 (ribosomal oxygenase 1)
- Rnf144a (ring finger protein 144A)
- RT1-Ba (RT1 class II, locus Ba)
- Sbk1 (SH3 domain binding kinase 1)
- Sbno2 (strawberry notch homolog 2)
- Sgms1 (sphingomyelin synthase 1)
- Slc13a3 (solute carrier family 13 member 3)
- Slc1a4 (solute carrier family 1 member 4)
- Slc38a2 (solute carrier family 38, member 2)
- Slc6a9 (solute carrier family 6 member 9)
- Slfn3 (schlafen 3)
- Snrnp48 (small nuclear ribonucleoprotein U11/U12 subunit 48)
- Socs3 (suppressor of cytokine signaling 3)
- Srxn1 (sulfiredoxin 1)
- Stac3 (SH3 and cysteine rich domain 3)
- Stat3 (signal transducer and activator of transcription 3)
- Sv2b (synaptic vesicle glycoprotein 2b)
- Tcf7l2 (transcription factor 7 like 2)
- Tfrc (transferrin receptor)
- Tnfrsf12a (TNF receptor superfamily member 12A)
- Tnfrsf1a (TNF receptor superfamily member 1A)
- Tnfrsf21 (TNF receptor superfamily member 21)
- Tom1l2 (target of myb1 like 2 membrane trafficking protein)
- Trib3 (tribbles pseudokinase 3)
- Tsc22d3 (TSC22 domain family, member 3)
- Ttpal (alpha tocopherol transfer protein like)
- Txnrd1 (thioredoxin reductase 1)
- Unc5cl (unc-5 family C-terminal like)
- Whamm (WASP homolog associated with actin, golgi membranes and microtubules)
- Zfand2a (zinc finger AN1-type containing 2A)
- Zfp142 (zinc finger protein 142)
